Gene set: Chrysamine-G
Species: Homo sapiens
Database: Enrichr library LINCS L1000 Chem Pert Consensus Sigs
Set type: genes differentially expressed after treatment with a drug or compound
Resource: https://maayanlab.cloud/sigcom-lincs/#/Download

Up-regulated or higher (246):
AADAC, ABCC4, ACAT2, ACP5, ACSM3, ACTN2, ADCY1, ALDH1A2, ALDH5A1, ALOX5, AMD1, AOC1, ASRGL1, ASS1, ATAD2, ATP6V1D, BANK1, BCHE, BEX3, BTN3A2, C1R, C1RL, C1S, C3, C7,
CA2, CAP2, CASP1, CASP2, CASP8, CCL19, CCL20, CCN3, CCND1, CD1A, CD200, CD27, CD44, CDC20, CDKN3, CFB, CFI, CHGB, CKB, CLEC11A, CLGN, CLIC5, COL11A1, COL4A3, COPS7A,
COQ8A, CP, CRIP2, CS, CXCL13, CXCL14, DDX24, DERL1, DES, DGKA, DGLUCY, DHCR24, DLD, DLST, DNAJA3, EBAG9, ECHS1, EDEM3, EEF1A2, EHF, EIF5A, ELK4, EML3, ENC1, ENDOD1,
ENO2, ERO1A, ESRP1, ESYT1, ETHE1, ETV1, EXPH5, FADS1, FADS2, FASTKD5, FJX1, FLRT3, FPGS, FYB1, G0S2, GATA6, GCNT3, GGA1, GNAQ, GREB1, GUCY1A1, HLA-DQA1, HMGCS1, HMMR, HOXB6,
HSD11B1, ID1, IGFBP2, IL1RAP, INAVA, ITGA4, ITGA6, ITGB4, JPT1, KCNN2, KIF14, KLF10, KLK10, LAMC2, LAMP3, LAPTM4B, LCN2, LEF1, LGALS2, LGALS3BP, LIF, LMNB1, LRIG1, LSM8, LY6H,
LYRM2, M6PR, MACF1, MATN2, MDH2, MDK, MFHAS1, MLF2, MLXIP, MMD, MMP11, MOAP1, MOXD1, MRPL15, MRPS16, MS4A1, MSL1, MSLN, MTA1, MUC16, MYBL1, MYBPC2, MYH2, MYL2, MYRF,
NBL1, NCK1, NELL2, NEO1, NHERF1, NME3, NMU, NPDC1, NPY, NR2F1, NUP85, NUSAP1, OLFM4, P2RX5, PBLD, PCSK1, PDLIM3, PDZK1IP1, PEG3, PFKFB3, PGGHG, PLN, PODXL, PRKACB, PRKAR2B,
PRKCQ, PRKX, PROM1, PTEN, PTGS2, PTPN3, PXMP2, RAMP1, RBP1, REEP1, REG3A, RGS4, RNF144A, RNF167, RNF19A, RRAGD, RRS1, SCD5, SCNN1A, SERPINE2, SHC1, SLC16A1, SLC25A11, SLC26A2, SLC2A4RG,
SLC44A4, SLC47A1, SLC4A4, SMPX, SNX13, SPOCK2, SPON1, SPRY4, SRRM2, SST, SSX2IP, STEAP1, STK10, STK17A, STUB1, STX1A, STXBP1, SULT1A1, SUPV3L1, SVIL, TAF15, TAP2, TARP, TBC1D31, TBPL1,
TESK1, TM7SF2, TMEM158, TMEM164, TMEM176B, TMOD1, TOX, TRAPPC6A, TRIB2, TRIM14, TTN, TXNIP, UBE2V2, VPS28, WDR6, WT1, ZDHHC11, ZFPM2, ZNF423, ZNF512B, ZWINT

Down-regulated or lower (248):
ABCA8 ABLIM3 ACKR3 ACLY ADAM9 ADAMTS5 ADGRG6 ADIRF AKR1C1 AKR1C2 AKR1C3 ALCAM ALDH1A1 ALPL AMIGO2 ANKRD27 ANXA5 APLP2 APOD APPBP2 ARCN1 ARHGAP12 ARMCX2 ASNS AUTS2
BAG3 BASP1 BID BPGM CA12 CBX1 CD163 CD302 CDA CDO1 CERS2 CFD CHIC2 CLEC3B CLIC3 CLIC4 CLNS1A CLU CNN3 COL1A2 COMT COPA COPB1 CPB1 CRK
CRYAB CST6 CSTA CYB5A CYB5R2 CYFIP1 CYP2J2 CYP4B1 DAB2 DACH1 DACT1 DAP DCLK1 DCN DCPH1 DEPP1 DHRS2 DIXDC1 DLK1 DMD DOCK4 DSG2 DSTN EFEMP1 EFHD1
EIF1AY EIF2AK3 EIF2S2 ELF5 ENOPH1 ENPP2 EPS8 ERBB2 FABP5 FAM13A FBN1 FBP1 FBXO2 FCGRT FEZ1 FLNB FN1 FNDC3B FTSJ1 FXYD1 GAS2 GATA3 GBP2 GHR GLRX3
GNAS GNG11 GPC3 GREM2 GSTM3 GTF3A GZMB HEATR1 HGF HILPDA HIP1 HK2 HMOX1 HNMT HOPX HSBP1 HSP90B1 HTATIP2 IGFBP6 IL1RN INHBB ITGB1 JADE3 JAM3 KANK1
KCNJ15 KCTD12 KRT14 KRT15 KRT17 KRT19 KRT5 KRT7 LASP1 LHFPL2 LIMCH1 LPAR1 LRP4 LTBP2 MAP3K7CL MAP7 MEOX2 MET MGST3 MMRN1 MYDGF MYO6 MYOF NEBL NEDD9
NFKBIB OLFML3 ORM1 OXTR P2RY14 PAK1 PAPSS1 PDGFD PDGFRA PDIA4 PENK PFDN2 PGD PIAS3 PIP PLAAT3 PLBD1 PLPP3 PLS3 PLTP PMM2 POLR2I POSTN PPP1R3C PRKCD
PSIP1 PTN PVALB PWP1 PXDC1 QKI RAB13 RABAC1 RADX RBM3 REXO2 RHOB RHOBTB3 RNF13 RP2 S100A11 S100P SCGB2A2 SCRN1 SDC4 SEC24D SERPINH1 SF3B1 SH3BP4 SIX1
SLC14A1 SLC2A10 SLC7A11 SLIT3 SMARCA1 SMCO4 SNAP23 SNX7 SPP1 SRP14 SRPX2 STC2 STK26 STK39 SUV39H1 SWAP70 SYT1 TACSTD2 TBC1D9 TBCA TCF12 TCIM TDG TENT5A TF
TIMM17B TJP2 TKTL1 TLR4 TMEM123 TMEM243 TP63 TRIM29 TSG101 TSPAN6 TTC39A TUBB2A TXN UXT VAMP5 VSIG4 WDFY3 WDR45 WWTR1 YME1L1 YWHAB ZNF586 ZNF91
